Organism: Homo sapiens
Source: Harmonizome dataset Tahoe Therapeutics Tahoe 100M Perturbation Atlas
Set type: drug perturbation
Association: gene-drug perturbation associations by differential expression of gene following drug perturbation
Measurement: gene expression by RNA-seq

Increased expression (100):
- FN1 (fibronectin 1)
- NDRG1 (N-myc downstream regulated 1)
- NAMPT (nicotinamide phosphoribosyltransferase)
- LOC112694756 (uncharaterized LOC112694756)
- PABPC1 (poly(A) binding protein cytoplasmic 1)
- GBE1 (1,4-alpha-glucan branching enzyme 1)
- EEF2 (eukaryotic translation elongation factor 2)
- NALF1 (NALCN channel auxiliary factor 1)
- NRG1 (neuregulin 1)
- TXNRD1 (thioredoxin reductase 1)
- RBPJ (recombination signal binding protein for immunoglobulin kappa J region)
- PTMA (prothymosin alpha)
- MED13L (mediator complex subunit 13L)
- HSP90B1 (heat shock protein 90 beta family member 1)
- PCBP2 (poly(rC) binding protein 2)
- POTEF (POTE ankyrin domain family member F)
- IGF2BP2 (insulin like growth factor 2 mRNA binding protein 2)
- DDIT4 (DNA damage inducible transcript 4)
- RPS3 (ribosomal protein S3)
- KDM6A (lysine demethylase 6A)
- DNAJC5 (DnaJ heat shock protein family (Hsp40) member C5)
- SERPINE2 (serpin family E member 2)
- LRP1B (LDL receptor related protein 1B)
- NSMCE2 (NSE2 SUMO ligase component of SMC5/6 complex)
- OGA (O-GlcNAcase)
- CANX (calnexin)
- PDPK1 (3-phosphoinositide dependent protein kinase 1)
- HNRNPA2B1 (heterogeneous nuclear ribonucleoprotein A2/B1)
- FLNB (filamin B)
- VIM (vimentin)
- SLC2A3 (solute carrier family 2 member 3)
- LDHA (lactate dehydrogenase A)
- CCDC88A (coiled-coil and HOOK domain protein 88A)
- ADARB2 (adenosine deaminase RNA specific B2 (inactive))
- KMT2E (lysine methyltransferase 2E (inactive))
- UBC (ubiquitin C)
- XPO1 (exportin 1)
- HIF1A (hypoxia inducible factor 1 subunit alpha)
- SETD5 (SET domain containing 5)
- NPSR1 (neuropeptide S receptor 1)
- SMG1 (SMG1 nonsense mediated mRNA decay associated PI3K related kinase)
- NRAS (NRAS proto-oncogene, GTPase)
- TRIO (trio Rho guanine nucleotide exchange factor)
- TNIP1 (TNFAIP3 interacting protein 1)
- KHDRBS1 (KH RNA binding domain containing, signal transduction associated 1)
- SERPINE1 (serpin family E member 1)
- NCKAP1 (NCK associated protein 1)
- HNRNPH1 (heterogeneous nuclear ribonucleoprotein H1)
- RICTOR (RPTOR independent companion of MTOR complex 2)
- UBR5 (ubiquitin protein ligase E3 component n-recognin 5)
- PDE4B (phosphodiesterase 4B)
- NLGN1 (neuroligin 1)
- ATXN1 (ataxin 1)
- RYBP (RING1 and YY1 binding protein)
- APLP2 (amyloid beta precursor like protein 2)
- PPFIA1 (PPFI scaffold protein A1)
- PRRC2C (proline rich coiled-coil 2C)
- NCOR1 (nuclear receptor corepressor 1)
- RLF (RLF zinc finger)
- ARF4 (ARF GTPase 4)
- TNKS (tankyrase)
- PGK1 (phosphoglycerate kinase 1)
- TAX1BP1 (Tax1 binding protein 1)
- MARCHF6 (membrane associated ring-CH-type finger 6)
- KDM3A (lysine demethylase 3A)
- PLOD2 (procollagen-lysine,2-oxoglutarate 5-dioxygenase 2)
- FHIP1A (FHF complex subunit HOOK interacting protein 1A)
- RTN4 (reticulon 4)
- RPS4X (ribosomal protein S4 X-linked)
- FAM13A (family with sequence similarity 13 member A)
- TSC22D2 (TSC22 domain family member 2)
- RACK1 (receptor for activated C kinase 1)
- ADAM17 (ADAM metallopeptidase domain 17)
- ADAM9 (ADAM metallopeptidase domain 9)
- MBNL2 (muscleblind like splicing regulator 2)
- KIF5B (kinesin family member 5B)
- LCOR (ligand dependent nuclear receptor corepressor)
- GSK3B (glycogen synthase kinase 3 beta)
- GAPDH (glyceraldehyde-3-phosphate dehydrogenase)
- ABI1 (abl interactor 1)
- ITGB1 (integrin subunit beta 1)
- YAP1 (Yes1 associated transcriptional regulator)
- NFAT5 (nuclear factor of activated T cells 5)
- P4HB (prolyl 4-hydroxylase subunit beta)
- ANKRD12 (ankyrin repeat domain 12)
- GNPDA1 (glucosamine-6-phosphate deaminase 1)
- DST (dystonin)
- RPL35A (ribosomal protein L35a)
- PUM1 (pumilio RNA binding family member 1)
- SPAG9 (sperm associated antigen 9)
- KDM5B (lysine demethylase 5B)
- TPI1 (triosephosphate isomerase 1)
- NIPBL (NIPBL cohesin loading factor)
- PEAK1 (pseudopodium enriched atypical kinase 1)
- ATRX (ATRX chromatin remodeler)
- MYH9 (myosin heavy chain 9)
- BNIP3L (BCL2 interacting protein 3 like)
- EGR1 (early growth response 1)
- MATR3 (matrin 3)
- EXOC4 (exocyst complex component 4)

Decreased expression (100):
- MYO1E (myosin IE)
- LMO7 (LIM domain 7)
- BACE2 (beta-secretase 2)
- ATP2C2 (ATPase secretory pathway Ca2+ transporting 2)
- SAMD4A (sterile alpha motif domain containing 4A)
- ITGA2 (integrin subunit alpha 2)
- HSP90AA1 (heat shock protein 90 alpha family class A member 1)
- SEMA3C (semaphorin 3C)
- CEMIP (cell migration inducing hyaluronidase 1)
- LIMCH1 (LIM and calponin homology domains 1)
- PDE4D (phosphodiesterase 4D)
- CMIP (c-Maf inducing protein)
- ATOSA (atos homolog A)
- SVIL (supervillin)
- ABHD17C (abhydrolase domain containing 17C, depalmitoylase)
- SMOC1 (SPARC related modular calcium binding 1)
- PLAUR (plasminogen activator, urokinase receptor)
- VCL (vinculin)
- NR3C1 (nuclear receptor subfamily 3 group C member 1)
- EXT1 (exostosin glycosyltransferase 1)
- MMAB (metabolism of cobalamin associated B)
- CD55 (CD55 molecule (Cromer blood group))
- RAB11FIP1 (RAB11 family interacting protein 1)
- MUC16 (mucin 16, cell surface associated)
- CATSPERB (catsper channel auxiliary subunit beta)
- BMAL2 (basic helix-loop-helix ARNT like 2)
- ZFAND6 (zinc finger AN1-type containing 6)
- ARIH1 (ariadne RBR E3 ubiquitin protein ligase 1)
- IFIH1 (interferon induced with helicase C domain 1)
- RBM47 (RNA binding motif protein 47)
- KLF5 (KLF transcription factor 5)
- IGF1R (insulin like growth factor 1 receptor)
- RAD51B (RAD51 paralog B)
- ANXA2 (annexin A2)
- TM4SF1 (transmembrane 4 L six family member 1)
- CAPN2 (calpain 2)
- SH3KBP1 (SH3 domain containing kinase binding protein 1)
- AGAP1 (ArfGAP with GTPase domain, ankyrin repeat and PH domain 1)
- FOXO1 (forkhead box O1)
- XPR1 (xenotropic and polytropic retrovirus receptor 1)
- RIGI (RNA sensor RIG-I)
- MYO6 (myosin VI)
- PAPOLA (poly(A) polymerase alpha)
- MAP2K1 (mitogen-activated protein kinase kinase 1)
- MGAT5 (alpha-1,6-mannosylglycoprotein 6-beta-N-acetylglucosaminyltransferase)
- KYNU (kynureninase)
- ANTXR2 (ANTXR cell adhesion molecule 2)
- PDLIM5 (PDZ and LIM domain 5)
- LAMC2 (laminin subunit gamma 2)
- AKAP12 (A-kinase anchoring protein 12)
- TBL1XR1 (TBL1X/Y related 1)
- STEAP4 (STEAP4 metalloreductase)
- KRT17 (keratin 17)
- FOXP1 (forkhead box P1)
- PPP3CA (protein phosphatase 3 catalytic subunit alpha)
- BZW1 (basic leucine zipper and W2 domains 1)
- TMEM165 (transmembrane protein 165)
- EGFR (epidermal growth factor receptor)
- STK17A (serine/threonine kinase 17a)
- FNDC3A (fibronectin type III domain containing 3A)
- TC2N (tandem C2 domains, nuclear)
- ZC3HAV1 (zinc finger CCCH-type containing, antiviral 1)
- TJP2 (tight junction protein 2)
- RORA (RAR related orphan receptor A)
- MRTFA (myocardin related transcription factor A)
- SQSTM1 (sequestosome 1)
- CRIM1 (cysteine rich transmembrane BMP regulator 1)
- PPFIBP1 (PPFIB scaffold protein 1)
- OASL (2'-5'-oligoadenylate synthetase like)
- EPS8 (EGFR pathway substrate 8, signaling adaptor)
- PTPRD (protein tyrosine phosphatase receptor type D)
- SLC7A2 (solute carrier family 7 member 2)
- AK1 (adenylate kinase 1)
- PHLDA1 (pleckstrin homology like domain family A member 1)
- MORC3 (MORC family CW-type zinc finger 3)
- HERC4 (HECT and RLD domain containing E3 ubiquitin protein ligase 4)
- INPP4B (inositol polyphosphate-4-phosphatase type II B)
- PATJ (PATJ crumbs cell polarity complex component)
- CEACAM5 (CEA cell adhesion molecule 5)
- RNF149 (ring finger protein 149)
- PAG1 (phosphoprotein membrane anchor with glycosphingolipid microdomains 1)
- TJP1 (tight junction protein 1)
- APP (amyloid beta precursor protein)
- FMNL2 (formin like 2)
- ROCK2 (Rho associated coiled-coil containing protein kinase 2)
- KANSL1 (KAT8 regulatory NSL complex subunit 1)
- CHORDC1 (cysteine and histidine rich domain containing 1)
- SLC2A13 (solute carrier family 2 member 13)
- PSD3 (pleckstrin and Sec7 domain containing 3)
- F3 (coagulation factor III, tissue factor)
- LPP (LIM domain containing preferred translocation partner in lipoma)
- MCL1 (MCL1 apoptosis regulator, BCL2 family member)
- MAML3 (mastermind like transcriptional coactivator 3)
- ATP11A (ATPase phospholipid transporting 11A)
- LRRFIP1 (LRR binding FLII interacting protein 1)
- MED13 (mediator complex subunit 13)
- BTG1 (BTG anti-proliferation factor 1)
- FTO (FTO alpha-ketoglutarate dependent dioxygenase)
- RABGEF1 (RAB guanine nucleotide exchange factor 1)
- USP34 (ubiquitin specific peptidase 34)

Set: Levobupivacaine (hydrochloride)_NCI-H2122
Levobupivacaine (hydrochloride) perturbation in NCI-H2122 cell line (Tahoe Therapeutics)
